BD-83-QC82_10uM
Homo sapiens, Harmonizome dataset NIBR DRUG-seq U2OS MoA Box Gene Expression Profiles

Dose=10uM, (S)-Ethyl 2-(1-((S)-2-(acetylthio)-3-methylbutanamido)cyclopentanecarboxamido)-3-(4-methoxyphenyl)propanoate, Angiotensin-I Converting Enzyme (ACE) Inhibitors;Neprilysin (Enkephalinase, Neutral Endopeptidase, NEP) Inhibitors targeting ACE, MME (Novartis, 9826989)

Link: https://pubchem.ncbi.nlm.nih.gov/compound/9826989
Set type: drug perturbation
Association: gene-drug perturbation associations by differential expression of gene following drug perturbation
Measurement: gene expression by RNA-seq

Increased expression (1):
- UBC (ubiquitin C)
